Set: CPC017 A549 6H-skf 81297 hydrobromide-10.0
Species: Homo sapiens
Database: Enrichr library LINCS L1000 Chem Pert
Set type: genes differentially expressed after treatment with a drug or compound
Resource: https://clue.io/

Up-regulated or higher (86):
- ACTL7A (actin like 7A)
- ADH5 (alcohol dehydrogenase 5 (class III), chi polypeptide)
- AKAP13 (A-kinase anchoring protein 13)
- ARHGEF3 (Rho guanine nucleotide exchange factor 3)
- ASB4 (ankyrin repeat and SOCS box containing 4)
- ASRGL1 (asparaginase and isoaspartyl peptidase 1)
- ATP6V0A1 (ATPase H+ transporting V0 subunit a1)
- BCKDHB (branched chain keto acid dehydrogenase E1 subunit beta)
- C2CD5 (C2 calcium dependent domain containing 5)
- CBFA2T2 (CBFA2/RUNX1 partner transcriptional co-repressor 2)
- CBLL1 (Cbl proto-oncogene like 1)
- CCND1 (cyclin D1)
- CDH3 (cadherin 3)
- CEP76 (centrosomal protein 76)
- CFAP68 (cilia and flagella associated protein 68)
- CPSF4 (cleavage and polyadenylation specific factor 4)
- CRYGB (crystallin gamma B)
- CRYGC (crystallin gamma C)
- CTSL (cathepsin L)
- CUL4B (cullin 4B)
- CYP2W1 (cytochrome P450 family 2 subfamily W member 1)
- DBI (diazepam binding inhibitor, acyl-CoA binding protein)
- ECPAS (Ecm29 proteasome adaptor and scaffold)
- EPS8 (EGFR pathway substrate 8, signaling adaptor)
- FBXO24 (F-box protein 24)
- FBXO9 (F-box protein 9)
- GCLC (glutamate-cysteine ligase catalytic subunit)
- GNA15 (G protein subunit alpha 15)
- HDC (histidine decarboxylase)
- HDGFL3 (HDGF like 3)
- HLF (HLF transcription factor, PAR bZIP family member)
- HTR5A (5-hydroxytryptamine receptor 5A)
- ICAM2 (intercellular adhesion molecule 2)
- IGF1R (insulin like growth factor 1 receptor)
- IGHMBP2 (immunoglobulin mu DNA binding protein 2)
- IL16 (interleukin 16)
- IMPG1 (interphotoreceptor matrix proteoglycan 1)
- ITGA4 (integrin subunit alpha 4)
- ITGB1BP1 (integrin subunit beta 1 binding protein 1)
- ITGB3 (integrin subunit beta 3)
- ITM2B (integral membrane protein 2B)
- KAZALD1 (Kazal type serine peptidase inhibitor domain 1)
- KCNA2 (potassium voltage-gated channel subfamily A member 2)
- KCNJ5 (potassium inwardly rectifying channel subfamily J member 5)
- KRT4 (keratin 4)
- LDOC1 (LDOC1 regulator of NFKB signaling)
- LOX (lysyl oxidase)
- MLEC (malectin)
- MTHFD2 (methylenetetrahydrofolate dehydrogenase (NADP+ dependent) 2, methenyltetrahydrofolate cyclohydrolase)
- NPBWR2 (neuropeptides B and W receptor 2)
- NPEPL1 (aminopeptidase like 1)
- NPHS2 (NPHS2 stomatin family member, podocin)
- NR2F6 (nuclear receptor subfamily 2 group F member 6)
- NTRK1 (neurotrophic receptor tyrosine kinase 1)
- NTRK2 (neurotrophic receptor tyrosine kinase 2)
- NUDT2 (nudix hydrolase 2)
- OGFOD1 (2-oxoglutarate and iron dependent oxygenase domain containing 1)
- PCLAF (PCNA clamp associated factor)
- PKLR (pyruvate kinase L/R)
- PMP22 (peripheral myelin protein 22)
- PMPCA (peptidase, mitochondrial processing subunit alpha)
- PNLIPRP2 (pancreatic lipase related protein 2 (gene/pseudogene))
- POU4F2 (POU class 4 homeobox 2)
- PPIC (peptidylprolyl isomerase C)
- PPP1R7 (protein phosphatase 1 regulatory subunit 7)
- PPP6R1 (protein phosphatase 6 regulatory subunit 1)
- PSG1 (pregnancy specific beta-1-glycoprotein 1)
- PSG3 (pregnancy specific beta-1-glycoprotein 3)
- PWP1 (PWP1 homolog, endonuclein)
- RARB (retinoic acid receptor beta)
- REEP4 (receptor accessory protein 4)
- RPA1 (replication protein A1)
- RREB1 (ras responsive element binding protein 1)
- RTN3 (reticulon 3)
- SNCA (synuclein alpha)
- SOX11 (SRY-box transcription factor 11)
- ST3GAL6 (ST3 beta-galactoside alpha-2,3-sialyltransferase 6)
- TBC1D1 (TBC1 domain family member 1)
- TM9SF1 (transmembrane 9 superfamily member 1)
- TRIM13 (tripartite motif containing 13)
- UBE3C (ubiquitin protein ligase E3C)
- WNT7A (Wnt family member 7A)
- WSB2 (WD repeat and SOCS box containing 2)
- XPNPEP2 (X-prolyl aminopeptidase 2)
- ZNF83 (zinc finger protein 83)
- ZXDB (zinc finger X-linked duplicated B)

Down-regulated or lower (51):
- C6orf62 (chromosome 6 open reading frame 62)
- DHRS2 (dehydrogenase/reductase 2)
- HLF (HLF transcription factor, PAR bZIP family member)
- BAHD1 (bromo adjacent homology domain containing 1)
- GNA11 (G protein subunit alpha 11)
- CCNL2 (cyclin L2)
- PGRMC1 (progesterone receptor membrane component 1)
- CCNF (cyclin F)
- DPY19L2P2 (DPY19L2 pseudogene 2)
- FBXW10B (F-box and WD repeat domain containing 10B)
- COL8A1 (collagen type VIII alpha 1 chain)
- CACNB1 (calcium voltage-gated channel auxiliary subunit beta 1)
- CDK6 (cyclin dependent kinase 6)
- GABRA4 (gamma-aminobutyric acid type A receptor subunit alpha4)
- SEC61A2 (SEC61 translocon subunit alpha 2)
- GOLGA1 (golgin A1)
- EHD1 (EH domain containing 1)
- PRB1 (proline rich protein BstNI subfamily 1)
- BBX (BBX high mobility group box domain containing)
- SNTB2 (syntrophin beta 2)
- ADGRF5 (adhesion G protein-coupled receptor F5)
- ADGRB1 (adhesion G protein-coupled receptor B1)
- CDC42 (cell division cycle 42)
- CAPRIN2 (caprin family member 2)
- PSMC6 (proteasome 26S subunit, ATPase 6)
- HLTF (helicase like transcription factor)
- ATF4 (activating transcription factor 4)
- GATA3 (GATA binding protein 3)
- PVRIG (PVR related immunoglobulin domain containing)
- DCTN5 (dynactin subunit 5)
- ATRX (ATRX chromatin remodeler)
- FBLN1 (fibulin 1)
- TMT1A (thiol methyltransferase 1A)
- EIF4A1 (eukaryotic translation initiation factor 4A1)
- NR2E1 (nuclear receptor subfamily 2 group E member 1)
- CORO1A (coronin 1A)
- AAK1 (AP2 associated kinase 1)
- INPP5K (inositol polyphosphate-5-phosphatase K)
- DNPH1 (2'-deoxynucleoside 5'-phosphate N-hydrolase 1)
- DNAH17 (dynein axonemal heavy chain 17)
- DPYD (dihydropyrimidine dehydrogenase)
- GABBR1 (gamma-aminobutyric acid type B receptor subunit 1)
- CNTNAP1 (contactin associated protein 1)
- H4C4 (H4 clustered histone 4)
- ABHD6 (abhydrolase domain containing 6, acylglycerol lipase)
- HHEX (hematopoietically expressed homeobox)
- NR2C2 (nuclear receptor subfamily 2 group C member 2)
- CASP10 (caspase 10)
- CASP1 (caspase 1)
- KNOP1 (lysine rich nucleolar protein 1)
- AURKA (aurora kinase A)
